Set: BRD-A19633847_PERHEXILINE MALEATE_HCC515_6.0_h_10.0_um
Species: Homo sapiens
Database: Harmonizome dataset LINCS L1000 CMAP Signatures of Differentially Expressed Genes for Small Molecules
Set type: small molecule perturbation
Association: gene-small molecule associations by differential expression of gene following small molecule perturbation
Measurement: gene expression by L1000 assay

Increased expression (46):
AHNAK, ARG2, ASNS, ASS1, ATF3, BHLHE40, CCNG2, CXCL8, CYP51A1, DDIT3, DDIT4, DHCR24, FADS1, FDFT1, GNPDA1, HBP1, HERPUD1, HMGB2, HMGCR, HMOX1, IDI1, INSIG1, KLK11, KRT15, LDLR,
LGALS8, LGR5, LSS, MSMO1, NEFH, NUPR1, OLFM4, OPTN, PEG10, PENK, PLAAT3, PLCB1, PPP1R15A, SCD, SQLE, SREBF2, TMEM158, TRIB3, VPS28, VTCN1, WDTC1

Decreased expression (31):
1060P11.3 A2M CCND1 CDC25A CNPY3 CYB5A DNAJA3 FABP4 FABP5 FN1 HOPX HPGD KRT17 LAPTM4B LGALS3BP MAP7 MCAM MTCL1 MYH10 PON2 PRKACB RAB38 RNF128 RRS1 SAT1
SPINK2 SRSF6 TIMP3 TMEM47 TSPAN13 XIST
